GTF3C5
Homo sapiens, CM4AI KOLF21J CRISPRi Gene Perturbation Atlas, Harmonizome

Up-regulated genes (196):
AASS, ACADL, ACSM2A, ADGB, ADGRG7, AGBL2, ALDOB, ALKBH1, ALX1, ANK2, ANXA10, APBB1IP, AQP6, ASS1, BDKRB1, BTC, C1QL2, C2orf78, CACNA2D2, CALHM5, CBLN3, CC2D2B, CCDC87, CD47, CD5,
CELF6, CFP, CHIT1, CHN2, CHST5, CLCA4, CLDN14, CLIC2, CLIC4, CLIP4, COX8C, CPNE3, CRIM1, CSAG1, CSF3R, CST1, CXCR5, CYTL1, DMRT1, DMRTC1B, ECM1, EFCC1, ENPP6, ERCC4, ERMN,
ESYT2, FAM163A, FAM237A, FAM8A1, FAM9B, FBXO47, FIP1L1, FITM1, FNDC9, GABARAP, GATA2, GDPD2, GGT5, GGT6, GIT2, GNGT2, GOLGA6C, GOLGA8K, GRP, GULP1, HAX1, HIGD2A, HNF4A, HS3ST6, HSPA1L,
HTRA4, IFNE, IGFBP7, IL17B, IPO5, IRAG2, ITGA2, ITGBL1, KCNS1, LAMB3, LMOD2, LOC112694756, LORICRIN, LRRC73, LRRD1, LRRIQ4, MAB21L1, MAGEA9, MCHR1, MED15, MINAR2, MMP10, MOB1A, MOV10L1, MPZL3,
MUC1, MYOZ2, NCOA6, NMI, NUPR1, NUTM2A, NYX, OAS1, OR10A4, OR13A1, OR2A5, OR4D9, OXGR1, PACS2, PARM1, PAX7, PCDHB12, PCDHB6, PCMTD2, PDIA2, PHF14, PKP1, PLBD2, PLK4, POF1B,
POLR1E, POU4F1, PPP1R14D, PRKG1, PRND, PRRT1B, PRRX1, PRTFDC1, PSAT1, PTGDR, PTPRH, RELCH, RHBDD3, RNF8, ROBO2, ROBO4, ROPN1L, RP1L1, RPEL1, RPL13, RTN4RL1, S100A11, SAMTOR, SAT2, SDR16C5,
SEC22A, SEPTIN7, SLC11A2, SLC22A10, SLC35G6, SLC36A1, SLC4A3, SLCO3A1, SMPD1, SNW1, SORL1, SPACA7, SPEGNB, ST6GALNAC2, STMN4, STOML3, SYT5, TBC1D10C, TBC1D14, TBC1D5, TBX15, TBX20, TBX3, TCTN3, TDO2,
TDRD9, TFEC, TGM1, THTPA, TM4SF1, TMEM100, TMEM176B, TMEM184A, TMPRSS11D, TNFRSF13B, TUBA3D, UBQLN4, URM1, USH1G, USP27X, UTS2, VWA3B, ZNF467, ZNF577, ZXDC, ZZZ3
